Organism: Homo sapiens
Source: Harmonizome dataset LINCS L1000 CMAP Chemical Perturbation Consensus Signatures
Set type: small molecule perturbation
Association: gene-small molecule associations by differential expression of gene following small molecule perturbation
Measurement: gene expression by L1000 assay

Increased expression (50):
LRRC75B, CEACAM1, SREBF1, CHD2, GREB1L, LILRB2, GPRC5D, IL1RAPL2, GRIN2A, PAK6, TNK1, TSPAN14, LINC03124, RPA3, FGG, AOC3, RNF123, SHANK2, CD14, NKAIN1, COLQ, ZNF783, MLH1, CSF1R, METTL25B,
GNAS, AAK1, MAFB, GYPB, SEZ6L, ABLIM3, MYH11, SLC5A7, HECW1, CAMK2A, USP7, AKAP6, NCOA1, EFNA5, UBE3C, GFRA4, BSN, TAFAZZIN, GSTA4, GON4L, NPY1R, WNT10B, PSAP, SSTR2, ST6GALNAC5

Decreased expression (45):
PLA2G15, SPRED2, PRKCI, KIF14, L2HGDH, RASSF2, KATNB1, TBC1D22B, UBA6, KIT, PARD6B, DDX19A, GALNT6, KIF26B, RTEL1, CHEK1, DONSON, PRMT7, SF3A3, CHRNA10, MAP6D1, PPP4R4, GUF1, SURF2, TIMM50,
CHRNA9, XIC, RFC5, MOCS1, EPCIP, ADORA1, LIPF, RNF25, SCN9A, ZNF576, FBXO22, WDR41, PEF1, TREH, PPP4R2, SPATA31F2P, QSER1, LIMA1, IFT54, MAG

Gene list: BRD-K30058879
